Gene list: Digitoxin_NCI-H460
Species: Homo sapiens
Database: Harmonizome dataset Tahoe Therapeutics Tahoe 100M Perturbation Atlas
Description: Digitoxin perturbation in NCI-H460 cell line (Tahoe Therapeutics)
Set type: drug perturbation
Association: gene-drug perturbation associations by differential expression of gene following drug perturbation
Measurement: gene expression by RNA-seq

Increased expression (100):
HSPA5 CD55 SPAG9 KYNU NAMPT HERC4 FNDC3A UBAP2L FN1 TFPI2 HNRNPU PDE4D USP36 MCL1 UBC EIF4A3 TNFAIP3 SNAPC1 AHR TXNRD1 CHD1 TSC22D2 NR4A2 MCTP1 SRGAP1
HSP90B1 DIAPH1 PGK1 SQSTM1 STC1 PDE3A USP9X SOD2 NUP58 NR4A1 TM4SF1 PM20D1 ELL2 SERPINE2 DDX3Y KDM3A BTAF1 SMAD2 LAMA1 CXCL8 TOP1 CCNL1 EEF2 TFRC ATAD1
PHLDA1 WAC PTPRM HNRNPH3 LDHA ABL2 TRIO FMNL2 KDM6A BZW1 BMERB1 ANXA5 GBE1 CAMTA1 ATP1B3 EIF4A1 ARL5B BMP6 HNRNPA2B1 SLC20A1 CSGALNACT1 ATP13A3 DCBLD2 DYRK1A PSMD14
PMAIP1 SCD HIVEP2 PDIA6 EEF1A1 DUSP5 CRY1 ATP2B1 CNOT1 PTEN LAMC1 ETV3 PNPLA8 RHEB NCAM1 DDX3X DDIT4 HIF1A ARHGAP26 ARIH1 EIF2AK3 ITGB1 PUM2 HSPA9 PKM

Decreased expression (100):
GAPDH, TMSB10, PTMA, EFNA5, FTL, RPLP1, TPT1, RPL12, RPS19, ISG15, CDH11, RPLP2, MDM2, NRCAM, RPLP0, TRA2A, RPS3, RPL26, RPS27A, RPL31, CYP1B1, RPL35A, SMYD3, RPL9, S100A6,
RPL36, RPS24, NEK7, S100A10, B3GALNT2, NUCKS1, POLR2A, S100A9, MYOF, PALLD, RPS8, RPL23, CD83, RGS2, RPL37A, CD109, RPL35, ANXA1, RTN4, RPL19, RPS23, RPS21, RPS6, ADAMTS6, RPS12,
VIM, SSH2, PTGR1, RPL32, PHF21A, B2M, RPL34, DST, PDGFA, SERPINB2, RPS29, ATP5F1E, SLC25A5, MON2, PHLDA2, MT2A, WDFY2, RPS13, RBMS3, ACBD3, RPS14, GADD45A, UQCRB, TOMM20, METTL15,
RPL18, PCBP3, HELZ, GSTP1, CXCL3, HEATR1, LMNA, RERE, SLF1, IFRD1, RAI1, RPS4X, COG5, RPL36A, CALM1, CXCL1, NAP1L1, IGFBP3, RNF24, GFPT1, GPC6, RPL13A, EPRS1, RPL38, ZC3H3
